Organism: Homo sapiens
Source: Harmonizome dataset CMAP Signatures of Differentially Expressed Genes for Small Molecules
Set type: small molecule perturbation
Association: gene-small molecule associations by differential expression of gene following small molecule perturbation
Measurement: gene expression by microarray

Increased expression (99):
ASPH, SIK3, STRN3, SLC11A1, RIMS2, FGFR1, MYL4, PAPOLA, SNW1, CTNS, C1orf54, FN1, SFI1, SLC66A3, TAP2, ZNF318, NDRG2, SUGP1, FRY, BTD, C22orf46P, CTSF, TYMS, H1-0, GLYR1,
OGFRL1, KCTD17, NCAPH2, AP1S1, MDM4, SNTA1, CNNM2, WNT16, SAFB, FBXO11, GYG2, RAD54B, ALDH7A1, TAGLN2, PHLDB1, S100A13, METAP2, ZNF516, PIP5K1A, KCNH2, MYOF, PYHIN1, FBXL2, N4BP2L2, DTNA,
APOM, ABL2, CLEC4E, ZNF862, DGCR8, USP9Y, ATAT1, RHEB, NFIB, BTF3P11, AP2B1, PMS2P3, NUP214, MDM2, NME5, FCF1, GPER1, DAAM2, SLC35E2A, PAIP2B, LOXL2, NPM3, MTA2, CLGN, ARHGAP17,
FARP2, MRNIP, GOLIM4, SLC25A23, TGFB2, LMO4, CPOX, KCTD2, NUMA1, SLC24A1, KITLG, KLHDC8A, SDS, HERC3, ELOVL2, CDC25A, THAP3, PPFIBP2, LILRB3, UPK3B, ATN1, MCOLN3, SPRY1, RFPL3

Decreased expression (96):
CLSPN, SLC4A8, TNS2, ZMAT5, ZNF324, H2AC14, DNMT3A, ZNF652, GINS4, SPACA9, JMJD4, THBS3, H2BC10, SMIM14, PRAMEF11, GUSBP3, FHOD1, RPL23AP32, EXO5, MBTD1, H2BC17, TM6SF1, MITF, AXIN1, IL17RA,
XRCC2, ASB9, DDX6, PLCB3, ERCC4, ZNF778, ATP8B1, CGA, USP36, PGBD5, WDR25, IRAK4, RNF2, MINDY3, LZTR1, RFWD3, NRGN, TRMT2B, RAB17, KLK5, KIAA0319L, GPRASP3, WDR76, GADD45G, H4C6,
CRY2, TRIM16, RNF122, CIC, USP6NL, STEEP1, ERN2, LSM14B, GPATCH3, VASH2, PTPN14, TM7SF3, SH3BGR, FBRS, ABHD14A, SCGB2A2, ABHD18, FBXW12, FCHO1, VWA1, SNAI2, APLP1, GSTA4, SIK1, ZNF160,
SLC9A1, COL9A2, TMEM121, SUZ12P1, AP1G2, SLC25A28, OTUD3, GTF2H3, ADAP2, PGM1, SIX1, FAM184A, TPCN1, TEAD1, POM121, PIK3R2, TIMM50, PCDHA9, KLF2, RHBDD3, FAAH

Gene set: metrizamide-3255
